# CRCGN015_MCF10A.TP53.M_24H:B03

Organism: Homo sapiens
Source: Harmonizome dataset Carcinogenome Chemical Perturbation Carcinogenicity Signatures
Set type: small molecule perturbation
Association: gene-small molecule perturbation associations by differential expression of gene following small molecule perturbation
Measurement: gene expression by L1000 assay

DMSO perturbation at 24 h in MCF10A.TP53.M (Carcinogenome)

Increased expression (25):
PPP2R5E, ZNF589, ABCC5, CERK, ARID5B, AGR2, COMP, CDKN1B, GARRE1, CNPY3, KCTD5, IGHMBP2, ELAC2, TBX2, USP7, CASP2, FZD10, MKNK1, IKBKE, POLE2, HSPA1B, ABCB6, DEFA6, DEFA5, NOSIP

Decreased expression (21):
COTL1 KDM3A ACAA1 PCCB ERO1A NISCH FOSL1 DYNLT3 HMG20B CDK6 MTERF3 S100A8 ACY1 RFC2 TWF2 PCBD1 CARMIL1 DNAJA3 MSMO1 SLC12A6 OSMR
